Organism: Homo sapiens
Source: Enrichr library Disease Perturbations from GEO
Set type: genes differentially expressed in disease samples or models against controls
Resource: http://www.ncbi.nlm.nih.gov/geo/

Up-regulated or higher (261):
ABCA7, ACSL1, ADK, ADM, ALAS2, ALDOA, ALYREF, ANKDD1A, ANXA3, ANXA6, APCDD1, AQP9, ARHGAP15, ASGR1, ASGR2, ASPRV1, ATP6V0D1, BANK1, BASP1, BAX, BIN1, BST1, BTLA, BTNL3, CA4,
CAPG, CCR1, CCR2, CCT5, CD14, CD180, CD19, CD2, CD200, CD36, CD37, CD72, CD79A, CD8A, CD8B, CEACAM3, CENPK, CFD, CHKB-CPT1B, CLEC12A, CLEC12B, CLLU1, CLMN, CNN2, COCH,
COL18A1, CPNE2, CR1, CTSE, CTSH, CUTALP, CXCL6, CYAT1, CYB561A3, CYFIP1, DACT1, DDB2, DGAT2, DHRS13, DNAAF11, DOCK8-AS1, DSC2, DSP, DYSF, EBF1, ECRG4, EEF1D, ERV3-2, FAM27C, FAM30A,
FCGR1BP, FCGR1CP, FCGR2B, FCHSD2, FCRL5, FCRLA, FES, FFAR2, FOLR1, FOLR3, FPR1, GFUS, GHRL, GLT1D1, GNA15, GOLGA6L10, GPI, GPM6A, GPR15, GPR34, GSTM3, H1-10, H2AP, H4C4, HCAR3,
HCK, HIP1, HLA-DQA1, HLA-DQB1, HLA-DRB3, HSPA6, IFI27, IGHG2, IGHV5-78, IGK, IGKC, IGLL3P, IGLV1-36, IL32, IL4R, ILF3-DT, INSC, INSL6, ITLN1, JPT1, KANSL1, KANSL1-AS1, KCNH8, KCNJ15, KIAA0319,
KISS1R, KRT23, LGALS13, LGALS2, LIME1, LINC00926, LINC01410, LMNB1, LOC100134822, LOC100288675, LOC100288693, LOC100288781, LOC100294341, LOC100505956, LOC100506828, LOC100507315, LOC100508797, LOC100510224, LOC100510692, LOC100996286, LOC284648, LOC338620, LOC388210, LOC728903, LRRC4,
LRRN3, LSR, LY96, MACROD2, MAK, MAL, MCEMP1, MGAM, MIF-AS1, MMP25, MMP9, MRPL52, MS4A1, MT1E, MT1F, MT1H, MT1HL1, MT1X, MT2A, MTPN, MYO18A, NAIP, NCF4, NEBL, NFE4,
NFIL3, NICOL1, NPDC1, NQO2, NRG1, NT5E, OMG, OR52K3P, OR7D2, PAPSS1, PCDH9, PGAM2, PI3, PIM3, PKM, PLA2G7, PLIN3, PNOC, POMZP3, PPCDC, PROK2, PTPN6, RELB, REM2, RGL4,
RNASE2, RNASE4, RNF182, RNF19B, RPL38, RPS11, RPS27L, S100A11, S100A12, S100A8, S100A9, S100P, SAC3D1, SCO2, SHKBP1, SIGLEC5, SLC46A2, SLPI, SMIM1, SNHG5, SNRPA, SSPN, ST6GALNAC1, ST8SIA1, STEAP4,
STYXL1, SULT1A2, SULT1B1, TACSTD2, TBC1D2, TCL1A, TDRD9, TLR10, TLR2, TLR5, TMEM121B, TMEM176A, TMEM176B, TMEM183A, TMEM200A, TMEM200B, TMEM45B, TMEM88, TNFRSF10A, TRAPPC12, TSHZ3, TSIX, TSPAN13, TUBB6, UBE2J1,
VMP1, VNN1, VPREB3, WASF1, XIST, ZBTB24, ZBTB25, ZNF404, ZNF571, ZP3, ZYX

Down-regulated or lower (339):
ABAT, ACCS, ACRBP, ADAM1A, ADAM21, ADAMTS1, ADGRG1, ADRB2, AGAP1, AGAP4, AHSA2P, AKAP19, AKR1C3, ALDH1A1, ANKRD36, ANKRD55, ARL4A, ARL4C, ARMCX1, ASAP2, ATAD5, ATG14, ATL1, B4GALT4, BAMBI,
BEND2, BEX4, BTBD18, BTNL8, C4orf46, C9ORF38, CA2, CAV2, CAVIN2, CBLB, CCL3, CCL4, CCZ1B, CD226, CD38, CDKN1C, CHRM3-AS2, CHST2, CLEC4C, CLHC1, CLIC3, CR1L, CRYZ, CST7, CTNNAL1,
CX3CR1, CXCL10, CXCL5, CXCL8, CYP4F2, DAAM2, DCLRE1A, DDX11L2, DDX3Y, DDX43, DET1, DHRS9, DTHD1, DUSP5, EGF, EHD3, EIF1AY, ELOVL6, ELOVL7, ENPP4, ENPP5, EPB41, EPB41L3, EPHA1-AS1, EPS8,
ESRG, FASLG, FAXDC2, FBXO7, FEZ1, FGFBP2, FHIT, FLT3, FMNL2, FOS, FRMD3, FTX, FZD6, GADD45A, GBP3, GBP4, GBP5, GCAT, GCH1, GFI1B, GFOD1, GGTA1P, GIMAP6, GK5, GNLY,
GOLGA4, GOLGA8A, GOLGA8B, GOLGA8H, GP1BA, GP6, GPR155, GPR18, GPRASP1, GRAMD1C, GRB14, GTF2H2B, GUCY1B1, GZMA, GZMB, H2AC11, H2AC8, H2BC9, H3C10, H4C8, HBZ, HEG1, HGD, HOXB2, ICAM4,
IGF2BP3, IL15, IL18R1, IL2RB, INAFM2, INSIG1, IRAK1BP1, ITGB3BP, JAK2, JAKMIP2, KBTBD6, KCTD3, KDM5D, KIR2DS2, KIR2DS5, KLF1, KLRB1, KLRC1, KLRC3, KLRC4, KLRD1, KLRF1, KLRG1, KLRK1, LAIR2,
LAX1, LINC00954, LINC01088, LINC02915, LINGO2, LOC100128868, LOC100190986, LOC100286909, LOC100288656, LOC100288673, LOC100505656, LOC100506395, LOC100506748, LOC100506922, LOC100507025, LOC100507153, LOC100507237, LOC100507625, LOC100509911, LOC100510495, LOC101928307, LOC101928893, LOC114224, LOC153577, LOC153682,
LOC158402, LOC200772, LOC283357, LOC285812, LOC389834, LOC642236, LOC729732, LPL, LRRC37A4P, LTBP1, MAP3K7CL, MAP4K5, MED21, MEIS1, MGC24103, MIR181A2HG, MLC1, MLH3, MMD, MRC1, MS4A14, MS4A7, MT-ND6, MTURN, MYOF,
NANP, NAP1L3, NAT8B, NBPF1, NBPF3, NCAPG2, NCR1, NCR3LG1, NEDD4, NET1, NEXN, NKG7, NME8, NOD2, NOG, NORAD, NR2C2, NR4A2, NRBP2, NT5C3A, OAS1, OR2W3, ORM2, OVOS2P, P2RY1,
P2RY12, P2RY14, PDE3B, PDGFD, PDK4, PDZK1IP1, PEAR1, PF4V1, PGRMC1, PKD2, PLAAT3, PLGLA, PLGLB1, PLGLB2, PNMA1, PPBP, PPP1R17, PPY2P, PRF1, PRKAR2B, PRKCH, PRKXP1, PRMT6, PROSER2, PRSS23,
PRSS30P, PSTPIP2, PTGDR, PTGS2, PVALB, PYHIN1, RAB27B, RAB38, RGS18, RHOBTB1, RHOBTB3, RPS24, RPS4Y1, RRM2, RTP4, S1PR5, SAXO6, SCML1, SDHAP2, SEC14L1P1, SERTAD2, SGPP1, SH2D1B, SH3BGRL2, SIGLEC17P,
SLAMF7, SLC31A2, SLFN13, SMAD7, SNAP23, SNIP1, SOS1-IT1, SPARC, SPON2, SPRED1, SRRD, SSBP3-AS1, STAT4, STON2, STRADB, STX11, SYTL2, TARP, TBX21, TCEAL9, TCF7L2, TDRP, TGFBR3, THAP9-AS1, THBS1,
TMEM140, TMEM40, TMEM45A, TMEM63C, TNFSF4, TOGARAM2, TP53INP2, TPST1, TRBV27, TRDV3, TRIM58, TRIM61, TTC8, TUBB1, TXK, TXLNGY, USP12, USP9Y, VNN3P, WDR11, XCL2, XRN1, YES1, ZBED3, ZBTB16,
ZBTB44, ZBTB6, ZNF117, ZNF217, ZNF302, ZNF304, ZNF367, ZNF431, ZNF439, ZNF566, ZNF600, ZNF708, ZNF738, ZNF780A

Set: acute myocardial infarction DOID-9408 human GSE48060 sample 510
Study: GSE48060
